# Cell-essential genes in PANC-1

Organism: Homo sapiens
Source: BioGRID ORCS
Library: GECKO v2 (CRISPRn, knockout, Cas9)
Format: Pool, negative selection
Genes scored: 17627
Analysis: CERES
Hit criterion: Score.2 (FDR) < 0.05
Study: Aguirre AJ (2016), PMID 27260156

The 33 cell line GeCKOv2 dataset from PMID:27260156 was re-analysed using the CERES method in PMID:29083409 and this CERES dataset was loaded into ORCS. To identify gene hits at an FDR < 0.05, ORCS estimated FDRs for the CERES GeCKOv2 dataset using customized gold-standard positive and negative sets of genes. The custom positive set included genes essential in at least 90% of cell lines in both the CERES Avana dataset (PMID:29083409) and the 10 cell lines included in Bertomeu et al. (PMID:29038160). The custom negative set included genes essential in zero cell lines from one of the two datasets and in <=10% of the other dataset. Genes scoring among the top 1,500 in >10% and at least two cell lines in either of the following three studies were further filtered from the negative set: PMID:27260156, PMID:27760321, PMID:28162770.

Hits (1766):
NOP16, CCNA2, UBE2I, POLR2D, BUD31, ASH2L, NUTF2, GAPDH, RPS19, PSMB5, SMU1, PES1, RPL9, PRPF19, KPNB1, BRF1, ATP6V0C, EIF3D, RFC5, RPL13A, POLR3A, EIF2B2, MYC, NUP93, ATP6V1B2,
SNRPD1, PRPF38B, DDX41, POLR2C, HAUS3, SPC24, SFPQ, RPLP0, DHDDS, RPL32, DHX15, LONP1, HNRNPU, CDC23, RAN, WDR82, CTDP1, RPL3, RPL23, PSMB3, PSMA6, DARS1, POLR2E, VPS28, DDX20,
ALDOA, RPL18, AFG2A, PMPCA, MED30, UBL5, PSMB4, CDC16, RMP64, PCNA, VPS25, PLK1, PSMB7, NFS1, GMPPB, RPS11, AK6, PPP4C, HARS1, CCT4, TICRR, ISY1, RBM39, NDOR1, PSMA5,
RNPS1, PSMD12, TCP1, CPSF2, NELFB, LSM11, SF1, DBR1, RPL12, SNRPF, GINS4, POLR3H, PRPF8, ISG20L2, FBL, SF3B1, CDC45, RPL34, TRAPPC1, HINFP, IARS1, LSM7, SNRPC, PTPMT1, MED8,
SPATA31A7, SART3, SF3B5, EIF3I, CRCP, SNRPA1, IMP4, PKMYT1, LSM2, TUBG1, MAD2L1, IPO13, GEMIN5, SNRNP25, PSMB1, RPS20, CIAO2B, DUT, RAE1, RPS18, VCP, HAUS1, DDX21, PHB2, UPF1,
EIF6, FARSA, XAB2, PFN1, ANAPC4, TRMT5, ECD, NLE1, ARL2, GTF3C4, ECT2, SRSF10, RPA1, NCAPG, UFD1, DHX8, POLR3K, MAK16, NOP2, RPS28, COPA, TOMM22, CDC20, PABPN1, PSMA3,
HEATR1, CCT8, RPL30, SEC61A1, GLE1, DDX49, RPL8, YARS1, TUBGCP4, POLR1E, EIF2S1, ANAPC2, SARS1, POLR3E, ERCC3, NIFK, POLE2, RPL38, DTYMK, SRSF1, POLR2L, CHMP7, PSMD8, ORC6, RNMT,
DNM2, SCAP, POLR2K, SCD, U2AF1, SMC2, URB1, DCAF13, POLR1C, TAF1B, ABT1, THAP1, GNB1L, SRP54, SRSF3, RPS5, TRAPPC8, RPL24, LARS2, GPN3, GINS3, CCT2, RANGAP1, KRAS, INTS9,
RPL11, RCC1, RPP38, SRP9, HYOU1, EMC6, BCAS2, PPP2CA, RRP9, PRMT1, COPE, AFM, SYMPK, PSMD14, RUVBL2, PSMD7, NEDD8, SBNO1, TUT1, PSMC3, NPLOC4, HNRNPK, SNU13, GBGT1, SRSF2,
NFYC, WDR70, NOP58, RPS13, PPP1R10, RBBP4, GFER, EIF2B4, RTCB, YY1, DHPS, ERH, WDR3, RPL6, SSU72, RFC4, GTPBP4, GOSR2, HSPA5, GAR1, MAX, ELP6, UBE2M, RBM14, ATP6V1H,
MCM3AP, PCBP2, VARS1, FNTB, COG4, NPAT, HSPA8, CHMP2A, RFC3, ATP5PB, COPB2, RSL1D1, SMC6, RBM25, USPL1, SRSF7, RSL24D1, PSMA7, ARFRP1, SNAPC2, RABGGTB, WDR74, NUP85, TSR1, SKP1,
SPOUT1, DDX46, NUS1, IARS2, NOL6, CENPM, TRMT112, RBX1, SON, ARIH1, TBC1D3F, INTS8, SNRNP35, CLEC18C, HMGCS1, NRDE2, NCBP1, POLR1H, TP53RK, NOP56, RACK1, RPL36, PSMD1, POLR3B, PSMC5,
DHX33, RPL26, SRSF11, SGO1, RRM2, RPL27, NSMCE3, MCM7, SF3B4, PCID2, SNUPN, SLC7A6OS, TMA16, SNRNP70, EXOSC10, DDX27, LARS1, WDR33, RPL13, STX18, COPS4, WDR43, ALG2, NSF, CPSF3,
CHAF1B, KIF23, WDR55, CDC27, CDCA8, RPS8, RPL7, DONSON, NAA50, LETM1, ATP2A2, GOLGA8N, TUBGCP6, DNM1L, TBL3, PRELID3B, AURKA, CDIPT, HTRA2, PPAN, GINS1, GTF3C1, SNAPC3, ZBTB17, ARMC7,
PELO, RPS15A, MAD2L2, EIF5, CTAGE8, MRPL39, GNL2, PSMB2, HNRNPC, PHB1, NVL, PLEKHG2, MCM6, POTEG, SPC25, POLR1F, WDR12, CAPZB, TUBB, DDX17, WDR77, RUVBL1, TAF8, RPS10, TPX2,
MED9, SPDL1, NRF1, FARSB, EXOSC8, TNFRSF13C, KIF11, EIF2B5, PRIM1, SNRNP27, OSGEP, RIOK1, RPA3, NOL8, GRPEL1, TRAPPC3, CSTF1, MIS12, PHAX, SKA1, CDT1, RPL37A, KAT8, CMPK1, DHX9,
ELL, MED26, PFDN2, RPS24, TBP, EIF3B, TONSL, EXOSC5, EIF4E, BIRC5, NAA20, NIP7, BRD4, RPS23, TSG101, WDR18, NAE1, RPL31, RPL19, CHEK1, EXOSC2, SMC4, SNRPG, YKT6, PDRG1,
RPL4, E4F1, PWP2, CDC7, ROMO1, HSPE1-MOB4, POLR1B, METTL1, DCTN5, DAD1, UTP4, MED21, POLD3, ZFP82, NAA25, PRPF6, NUP153, PCF11, KNL1, GUK1, CABIN1, NUP54, PFDN6, LSM8, XRCC6,
POLD2, PTPA, PCBP1, HJURP, VRK1, PSMG4, TOMM20, RPP14, AGAP6, CTCF, RPL7A, YARS2, EIF2B1, CIAO1, RANBP1, HAUS4, ANAPC5, ACTR6, PUF60, TUBGCP3, KARS1, RPS21, CENPE, COASY, RPF2,
NOM1, CHMP6, TRIR, PRPF31, GNL3, AGAP5, PRPF4, GTF2A2, SUPT16H, BORA, PAK1IP1, DDX39B, BRF2, TTF1, CDK9, POLR2A, RPA2, SUPT6H, ST20-MTHFS, DIMT1, CENPW, NOB1, ATP6V0D1, MED4, ARPC4,
GTF3C5, TOP2A, GPN2, THOC3, PTMA, DDX24, SS18L2, UBA3, SNW1, CHERP, RBM17, EXOSC6, CEP97, MZT1, EEF2, NDC80, DDX10, DHX38, SDAD1, NUP35, PSMC6, FERMT2, PPP1R12A, ATP5ME, DHX36,
QARS1, DDX47, RPL37, RAD21, DROSHA, PSMD6, PTPN23, NDC1, CEBPZ, ELP5, TPI1, TRIAP1, U2AF2, SOD1, VMA12, SUDS3, COA7, SMNDC1, SHQ1, ATP5F1A, UBA52, GTF2E2, ORC1, SPNS1, PSMC2,
RBBP6, TSEN54, INCENP, NOP10, ACTR3, BARD1, RPAP2, RRP36, MTOR, ZMAT5, TTI2, PSMA4, NHLRC2, NOC4L, NELFCD, SMC5, METTL16, KANSL2, EXOSC7, RPP21, MRPS21, SRP19, GTF2B, VPS13D, DMAP1,
NUP62, SEH1L, RPL35, PISD, ACTL6A, USP39, PSMD4, MIS18A, PGS1, PGAM1, RPS27, GPS1, GRWD1, FURIN, HEATR3, EMC1, NAA30, LIN37, MRPL57, EWSR1, MEPCE, NUDT21, ELP3, ICE1, SYS1,
RPN2, MARS2, BUB3, PPIL2, PNO1, POLR2I, CFAP298, LRR1, BANF1, MRPS24, SRP72, GTF2H3, HSCB, COPS6, UQCRC1, MCM5, SASS6, PPP1CB, SMARCA5, SPCS3, NUP155, DDX59, MED31, PABPC1, TIMM29,
DNAJA3, UNC50, CSTF3, HAUS8, METTL14, HNRNPL, IPO9, ELMO2, UTP20, WDR75, WDHD1, UTP3, RNASEK, MCM4, MFN2, SUMO2, GTF3C3, POP7, RMP24, DET1, AIRIM, WDR59, INTS13, DNLZ, SFSWAP,
RPL35A, MFAP1, DYNLRB1, RPS29, DIS3, PSMC4, VPS72, DDX56, NUCLEOLIN, ETF1, TAMM41, GFM1, RBM18, PRPF38A, LSM4, VMA22, POLR2B, KANSL1, CTU1, POLD1, XPO5, GGPS1, TXNL4A, MED11, CIAO3,
POLR2J, VMP1, PSMG1, SF3A3, ARPC3, STT3A, CKAP5, TAF1C, KTI12, MAT2A, POLR2F, NAPA, RPS15, PNKP, NOP14, SUPV3L1, EFTUD2, NMD3, COPS3, PDCD2, PPIL1, PSMD3, CSE1L, ENO1, MED20,
ATP6V1G1, RRP1, NCAPG2, ACTR2, MYBBP1A, TARDBP, EIF3A, DDX55, RAD9A, SRRM2, RTF1, CMTR1, TOMM40, AAMP, CENPL, NELFA, DTL, TTC27, SLC25A3, ESPL1, AHCY, LIN52, SF3A2, RPN1, ALG11,
TMED2, TRAIP, LTV1, RPS14, ANAPC10, LIN54, SRCAP, TINF2, EXOC7, COG1, FDX2, TSEN2, SSRP1, CEP85, WDR25, ACTR1A, EXOSC4, RPL15, FTSJ3, CSNK2B, MRPL18, EXOC8, NUP133, SEC61G, TUBA1B,
TPT1, AASDHPPT, NOP9, SNRPD3, LTO1, INTS15, CENPN, HNRNPM, HSPA9, AURKB, ZFP36, MDN1, ATP6V0B, RBM42, WDR7, TBCA, BMS1, DOLK, PPRC1, EBNA1BP2, TBCC, ATL2, SCO2, POLR2H, PDCD11,
SARS2, SRRT, THAP11, EFL1, DYNC1H1, PCDHGA4, PSMD2, SF3B3, TRAPPC11, DDOST, UTP18, BRAT1, SNRPB, PRPF40A, THG1L, NUF2, IMP3, EIF2B3, SNIP1, UBTF, TIMM23, TNPO3, CENPC, CDC123, DDX6,
RBBP5, MRPL10, SEC61B, SNRPD2, RPS26, PIGW, GINS2, NSMCE2, DDB1, PMPCB, CCDC12, TELO2, PSMC1, COQ2, UBA2, RPL14, BUB1B, HSPE1, RPLP2, IL1B, DPH3, GTF2H2C, COPB1, CDK1, ZCCHC9,
TEFM, TTI1, DBF4, ZNG1E, YPEL5, CCNH, CCT5, MED6, WASF2, YJU2B, PSTK, NOL12, NSMCE1, BYSL, CHORDC1, NXF1, TRNT1, RTF2, SKA3, USP5, MED1, FXN, PSMA1, DYNC1I2, ELOF1,
LSM10, TMA7, MED17, ATP5PO, ATP5MF-PTCD1, RPL18A, STIL, DGCR8, PFDN5, RRS1, NIPBL, NCAPH, MED15, TADA3, TAF12, SEC13, UBB, ZPR1, RPTOR, AARS1, TAF5, TMEM258, CDK12, TANGO6, NEDD1,
GET3, CUL1, CDK2, POP5, NGDN, DDX42, RPAIN, YEATS2, CENATAC, RPS7, STRIP1, SSB, PPIL4, POLR2G, DPAGT1, COX6C, ZSWIM8, MRPL34, LINC03124, WBP11, ANAPC11, METTL3, SEM1, CWC25, RPL5,
RTEL1, MRPS6, ADAT3, NUP88, DCTN6, KIF2C, CRKL, ELP1, GTF2H4, PPP1R8, ELP2, NMT1, RPS25, MCM3, RPS16, CINP, COG3, TAF3, MRPS18A, PPWD1, FDXR, MIOS, RPS3, DDX18, SNRNP200,
TEDC1, SMG7, TEX10, MED22, SACM1L, BAP1, PRC1, FOXD4L4, EIF1, NSUN4, DSN1, HMGN2, SMC3, THOC1, MED28, MRPL38, TSEN34, RBM14-RBM4, WDR83, RAD51, MRPL53, ADPRS, SNRNP40, POLR2J3, PRPF3,
REV3L, COPG1, RMI1, GEMIN2, NAA15, NUMA1, RPL7L1, CNOT3, NDUFA13, CUL2, MED7, NUP160, COG2, NCKAP1, ACTR10, ELOB, EPRS1, MTG2, ATP6V1A, RABGGTA, SRSF6, TUBB4B, RRP15, EXOSC9, SEC62,
RPLP1, SNF8, YJU2, SETD1A, SAP18, MTRNR2L1, MRPL47, CLP1, RRM1, BANP, PUM1, FSAF1, EIF3M, ELOA3BP, ELAC2, ANKRD20A1, YEATS4, PGD, HUS1, SLC25A26, SOHLH2, PEDS1, SCFD1, THOC5, UTP15,
GPR61, PCYT1A, RNF4, INTS2, NDE1, ALG14, MRPS12, POLR3C, MAU2, MARS1, RIC1, IDI1, CDC25B, RRP7A, HAUS5, MRPS30, PKM, CARS2, TRMT61A, TIMM10, TEKT2, UTP25, H3-3B, FLII, ATP13A1,
WDR26, STX5, VPS33A, PPP2R1A, EIF4G1, WARS2, PSMG3, ATP5F1D, WDR4, SAP130, GABPA, NPIPA5, CTNNBL1, XRCC5, MRPL36, MCM2, BDP1, PRELID1, INTS1, AKIRIN2, TXN, ELAVL1, RNGTT, TAF2, RPL29,
MRPS23, ITGAV, SNAP23, DNAAF10, SAMD4B, ARGLU1, UBE2N, DCTN3, NDUFS5, RBM8A, CTU2, UBA5, LSM3, RPS9, COL8A2, CHD8, CCDC59, HSP90B1, PHF12, ASF1B, POC1A, POTEF, ABCE1, POLE, VPS4A,
NOL11, RPL27A, KDSR, RPS6, ACTG1, EIF5A, ACO2, MED27, DIDO1, MRPL42, TARS2, CDC73, DOLPP1, DENR, TRAF2, DDX52, RPS12, NARS1, SMG6, NUBP1, PYROXD1, CDC5L, PDCL3, CEP192, UROD,
ADO, ARHGDIA, HID1, NFYB, OIP5, GPHRA, SNAPC5, NDUFAB1, NDUFAF3, ORC5, AHCYL1, ZBTB35, PSMB6, TLN1, SF3B2, PIGS, H2AC13, CDS2, TOMM70, CCNP, RARS2, TNS3, EIF4A1, ANKLE2, MRPS18C,
DDX5, NBAS, CDC37, HYPK, NCAPD3, CHAF1A, KRR1, MTIF2, RHOA, EXOC3, MRPS2, EIF3G, ATP5F1B, EP400, GEMIN4, SF3B6, CRNKL1, THOC7, KIF18A, RPL17, NOL9, OSBP, ATF4, MRPS11, KIN,
MRTO4, ISCA2, PRP4K, MRPS28, DCPS, TRAPPC4, TCERG1, HECTD3, POLRMT, TMEM53, ESS2, SNAPC4, PIK3R2, MRPL21, CSNK1A1, MLX, CACTIN, TPR, PA2G4, LURAP1, CDC26, MRPL54, ZNHIT2, SREBF1, ZNF830,
CARS1, B3GALT6, PTPN11, ILK, POMP, SKA2, KLF6, HMGA1, FEN1, LYZL6, RNF19A, WDR46, RPL23A, MOCS3, HDAC3, H2AZ1, DYNLL1, DNAJC11, RAB10, TBCD, MTG1, PAM16, PRAMEF14, SMN2, SDE2,
AATF, MRPL40, RPL10A, TCOF1, SRRM1, DNTTIP2, TACC3, CHMP3, MRPL12, MRPL23, MRPL41, FAM229A, ZNF84, SPOP, FIP1L1, GRAP, TM2D2, WRAP53, KANSL3, NSA2, AFG2B, TUBE1, ARPC2, SEMA6B, KCNQ4,
DAP3, EIF3K, TOP1MT, NDUFB10, CNOT1, KIRREL2, ING3, PSMA2, RPF1, ARMH3, CENPH, SENP6, NUP58, ADRM1, CELSR3, CDK11A, PPIH, FAM124B, TIMM13, RFC2, SPRTN, MRPS25, DDX19B, MRPS31, CHMP4B,
HMGCR, CPSF4, CCNK, NUFIP1, EIF4A3, SMAD4, SP2, CFAP20, DCTN2, CHTF8, USB1, SMARCB1, PRMT5, H4C15, PHF5A, FCF1, SLMAP, STOML2, OGDH, IGFBPL1, UNC119, ALG1, SYTL1, SAE1, NOPCHAP1,
BCLAF1, EIF3H, SF3A1, CMTR2, TRA2B, ISCU, B4GALT2, NUTM2A, ATP5PD, NUP43, PKN2, NARS2, TWNK, THAP7, RCL1, AMIGO1, ZNF721, SRFBP1, ARID5A, DARS2, ZNF335, HECTD1, MBTPS1, SAP30BP, KIF20A,
OR4F16, RPS19BP1, GGT1, RACGAP1, SLFNL1, PREB, DPH6, THAP12, REXO1, AHCTF1, SCAF4, EEF1B2, NUDC, RAC1, UBR4, AQP7, TFAM, COG8, SRPRA, BRCA1, H2AC20, TSLIG1, HMGB1, PDZK1IP1, MRPL13,
PTK2, RPL28, ATP6V1C1, TRAPPC5, GGTLC2, MED29, DDX54, H2AC12, TIMM44, BCL2L2-PABPN1, ATP6V1E1, COX4I1, TEDC2, RPRD1B, FGFR1OP2, USE1, DNAJC17, EMC3, BID, MNAT1, SRP14, MGAT2, PRDX1, TEN1, MVK,
TAF13, MRPS7, KLHL42, SART1, IK, HNRNPF, CPSF6, GEMIN7, PARS2, WDR24, WARS1, EIF2S2, UQCRQ, C17orf58, HEMK2, MRPS34, CERS1, COX15, COPS8, MAPK1, COA5, GTF2E1, LRRC2, PRPF39, SUPT4H1,
RAB43, PDCD6IP, LGALS9B, MRPS16, CYFIP1, AFG3L2, ZMAT2, LDLR, UBE2L3, TXNL4B, NETO2, NAPG, PROCA1, FOXM1, MBTD1, EPM2AIP1, TOE1, MRPL4, KDM8, DDX51, AGO1, CENPK, MRPL44, MRPL28, ATOSB,
ACTRT3, INO80B, NDUFS8, TSLIG2, NASP, KAT7, SIN3A, GP1BB, TGIF1, NPM1, NPY4R, PNPT1, HS6ST1, BCL2L1, U2SURP, OR13J1, ANAPC15, TLCD1, CNOT11, GTF3C6, HOXA11, TRIM37, RNF20, CCRL2, FAU,
OXCT2, FBXL12, CCT3, CENPA, CRBN, NOP53, PLA2G1B, CYP4B1, PPIE, EIF5B, DDI2, ACTB, CASTOR1, TUBGCP5, GTF3A, SMARCD2, PI4KB, GARS1, RPRD2, ZNF574, NAA38, PMM2, GOLGA2, NOL10, LENG8,
ALYREF, GSPT1, NUP214, CASR, TOPBP1, GEMIN6, REX1BD, PAK4, KCNA10, DCTN4, NFKBIB, CWC22, DDX19A, SLC39A10, PNPO, EMC7, COA3, MMS22L, TRMT6, NAF1, MRPL27, NUP42, PRPF18, NCBP2, MAGOH,
STN1, DPH1, PNN, PGRMC2, HASPIN, MIB2, SBDS, EXOSC3, RTRAF, PIK3IP1, TSPAN1, ARCN1, GMFG, MEAF6, MRPL22, SIGMAR1, TFAP2E, TADA2A, CLCNKA, MTREX, TICAM2, EEFSEC, MESD, PSME3, EAPP,
SLC2A8, COQ4, SPDYE2B, VARS2, HSPD1, ZNF665, CPSF1, NUP188, CD72, PCDHA1, KDF1, PIK3C3, RETREG3, WDR38, CRLS1, AKIRIN1, ZZZ3, NUDT16L1, MTX2, CLPB, YBX1, LUZP1, LRP5, GNAT1, PAPOLA,
GNA12, ARL17A, SP3, DNAJC8, SPMIP6, LPO, DOCK7, POLR3D, TTC28, PTTG1, ATP5F1E, TRNP1, UBE2C, COPS5, CCDC47, S100PBP, MRPL45, ARL4C, SREK1, MIMS1, SLC39A7, CUEDC1, TCFL5, PPP6C, UNC45A,
BEST4, TBX21, PAXIP1, APRT, EEF1G, RMND1, E2F3, POLR1A, COX17, GNB1, PSMD11, SNRNP48, FCGBP, TSSK2, CHCHD4, PPA2, PLK4, DIRAS3, ABCF1, TTK, DHX30, BRI3, POLE3, UBE2J2, KRT28,
LTB4R, ZNG1F, TUBD1, PPP1R7, ZNHIT6, VEZT, SYNCRIP, KAT5, SOD2, PIGQ, TSSK4, CHCHD10, RAB1B, SIN3B, TKT, TOR2A, ESCO2, INTS3, EPS8L2, SEZ6L, TESK1, URB2, H3C3, PAK2, SPTSSA,
SCARF2, NHP2, MRPS22, VCL, H3C13, ADSL, IST1, GADD45GIP1, CXADR, MYO15A, ZMYND10, CCT6A, ACACA, EMC2, ST20, RBM23, MDM2, KMT2B, SMG5, RHEB, CCDC86, NELFE, RPUSD4, AGPAT2, ATR,
H2AC7, KIF2A, NCBP3, BTAF1, ARSA, HOXD13, INKA2, ATP13A2, NOC2L, TIMM50, WASHC2C, HS2ST1, KNCN, HIRA, VHL, PSMG2, MGRN1, OR11H4, N4BP2, IPO11, SRSF4, AMIGO3, SLU7, FASTKD5, GHSR,
FRMPD1, TMEM165, CLCC1, CHMP1A, FUCA1, SYCN, GJB2, NDUFB4, SPOCD1, CACNG1, PIP5KL1, PROK1, XPO1, CYP4X1, BSND, BET1, VWA1, H3C14, SKIC8, RBM5, MYO1F, COPS2, STT3B, CLTA, PCDHA8,
INTS4, MMP24, CFAP77, RRAGA, MRPL19, POLR1D, KRTAP9-2, ERCC2, MSTO1, LOC7795, FNDC3B, ATP2B1, AK4, UPK1A, ZNF705G, SAMM50, RIOK2, PRORP, GPATCH4, SRP68, NPIPB5, LRPPRC, DNAJB5, GCN1, NOMO1,
NUP107, MYBL2, FOXRED2, COMT, DR1, MRPL3, FBXO5, FOXD4L6, SACK1H, MDC1, IDH3A, CARNMT1, SGMS1, MARCHF3, ZNF513, STIP1, NFRKB, MMD, EIF3J, TIMMDC1, PHPT1, EIF3E, SLC25A28, BSDC1, TRUB2,
HOXA9, RPS3A, STX4, IGF1R, RTKN2, IPO7, ANAPC13, KLF1, MYH9, UPF2, HAUS2, C9orf78, KDELR2, ARF1, PDS5A, YTHDF2, LIG4, IGSF3, BORCS8, ZXDC, IMMT, H4C11, UFM1, PARD6B, SEC63,
RIF1, DNAJB12, HYI, ACSL3, RBM22, ATAD3A, ENDOG, TPRKB, XRCC2, IRS1, ATXN10, CCNL1, CIT, LUC7L3, ARID1A, TRIO

Cells: PANC-1 (Pancreatic Cancer Cell Line)
Setup: Timecourse, 21 Days
Phenotype: cell proliferation
